Gene list: CPC019 VCAP 24H-BRD-K31706415-10.0
Species: Homo sapiens
Database: Enrichr library LINCS L1000 Chem Pert
Set type: genes differentially expressed after treatment with a drug or compound
Resource: https://clue.io/

Up-regulated or higher (19):
- ACTL7A (actin like 7A)
- ADAMTS8 (ADAM metallopeptidase with thrombospondin type 1 motif 8)
- ADD3 (adducin 3)
- ADH5 (alcohol dehydrogenase 5 (class III), chi polypeptide)
- AKT1 (AKT serine/threonine kinase 1)
- ASRGL1 (asparaginase and isoaspartyl peptidase 1)
- ATP8B2 (ATPase phospholipid transporting 8B2)
- BET1 (Bet1 golgi vesicular membrane trafficking protein)
- CCKAR (cholecystokinin A receptor)
- CDKN2D (cyclin dependent kinase inhibitor 2D)
- FOXF1 (forkhead box F1)
- GRID2 (glutamate ionotropic receptor delta type subunit 2)
- JMJD7 (jumonji domain containing 7)
- PPFIBP2 (PPFIB scaffold protein 2)
- RRP8 (ribosomal RNA processing 8)
- SLC29A1 (solute carrier family 29 member 1 (Augustine blood group))
- SNCA (synuclein alpha)
- SPTAN1 (spectrin alpha, non-erythrocytic 1)
- UTP25 (UTP25 small subunit processome component)

Down-regulated or lower (28):
CASP3, CASP7, DUSP3, ARL1, KIFBP, EED, CNOT4, BAD, RECK, DDOST, FOLH1, ADAM5, GABRG2, OXCT1, PSME2, SMARCA4, PROM1, ME2, CAPRIN2, TIMM17B, TGFBR2, H2BC5, CEP85, SATB1, ANKRD36BP2,
PCLAF, AMD1, ANKHD1
